Gene set: PRUNE1
Species: Homo sapiens
Database: Harmonizome dataset LINCS L1000 CMAP CRISPR Knockout Consensus Signatures
Description: prune exopolyphosphatase 1 (NCBI Entrez Gene Database, 58497)
Link: https://ncbi.nlm.nih.gov/gene/58497
Set type: gene perturbation
Association: gene-gene associations by differential expression of gene A following perturbation of gene B
Measurement: gene expression by L1000 assay

Increased expression (250):
ANXA3, CXCL8, GNAS, DKK1, RPS4Y1, CASP2, FABP4, IFI27, RGCC, CD200, ID1, EIF2S3, TACSTD2, ID3, GPRC5A, S100A2, KRT13, FABP5, ANXA1, ALDH1A3, EIF5A, SKIC8, KRT19, SPRR3, PHLDA1,
IL1RN, EIF1AY, DEFB1, CEMIP, IFI6, GUSBP3, AREG, GNAI1, RELB, GCH1, ATF3, GPX3, GALNT12, TRIM16, WFDC2, CCNB1IP1, SPRR1B, POLR2D, DAZAP2, GDE1, CEACAM6, NRN1, ITGA6, HACD3, YIPF5,
DHRS2, ZNF91, LAMP3, TNFSF10, CST1, EXOC5, DHRS3, HBB, RSL1D1, SRPX2, ARID4A, SSR3, TNFRSF12A, GDF15, MAL, F2RL1, PLAUR, RHOB, CLDND1, PLIN3, CLIC5, TSPAN31, LITAF, CDC42, TMEM230,
STAT3, CRK, AKAP12, SLPI, EIF2S2, RAB25, SCEL, PPID, ELL2, ZNF277, TNFAIP3, TMPRSS11E, BCL2A1, CGRRF1, ISG15, KLF6, F2R, PPARG, ZNF652, MAGT1, TGFBR2, CLDN7, NCF2, IL6ST, GLTP,
PMAIP1, MECOM, S100A14, BMAL2, S100A7, DNAJC10, CYP4B1, KRT18, KPNA4, CEACAM1, HSPB8, S100P, MSX1, ACTB, SEMA3A, MED6, ARPC3, RCAN1, CHAC1, OGFOD1, CCNG1, DCBLD2, AP1S1, IER3, IL18,
LGALS3BP, CCL14, MPZL2, SPRR1A, KDM5D, AGPS, RHOA, CD99, TP53I3, RHCG, ADM, FOSL1, ID2, DAD1, RETREG1, PNO1, SLC6A14, AP2B1, GYPC, TPM4, BST2, LCP1, LY6D, ZMAT3, NUTF2,
MOB4, ADPRM, TNNC1, EMP1, HOXB7, RRS1, UBE2H, PRNP, ISG20, TMPRSS4, CDA, SLC7A11, ASNS, ERGIC2, ANXA2P2, ASPH, ADORA2B, MANF, COG5, TSPAN1, TMEM100, LYRM4, TRAM1, RCN2, PI3,
GPC3, ABHD17B, GATC, OAS1, CXADR, DNAJB9, ZKSCAN1, PRMT5, CDKN1A, CRCT1, MPHOSPH8, SERPINB9, RPL36, RAB11FIP1, DCUN1D4, CEACAM5, IFI44L, TMOD3, LAMC2, PTBP3, GLUL, ERAP2, CYP1A1, HSPD1, UBXN7,
FXYD3, ALCAM, GCA, SYNGR2, TAF10, SCARB2, SNAPC3, GGH, STXBP6, AKIRIN1, SERPINA3, PDZD2, MED28, CAVIN2, ZNF665, CAPRIN1, SNHG32, PGD, CHMP1B, FMOD, ADIPOQ, RNF14, BUD23, MCL1, CXCL1,
SET, PLPBP, ODAM, KCTD20, MYO1B, NEBL, SGCB, BEX4, ADGRE5, PSMA3, SCNN1A, ORMDL2, CST3, EIF5, IFITM3, GIMAP4, MAP2K6, PLAU, MARCHF7, OSMR, C1QBP, P4HA2, CD164, FBN2, FHL2

Decreased expression (249):
SSBP2 CXCL14 DAPK1 GAS1 COPS7A SPINK1 TRIB2 ANPEP CYP1B1 ZBTB18 FGFR3 DPP4 CCNF AKR7A2 TOX3 PAN2 GPNMB VAMP1 HOXC6 ZNF395 OBSL1 NOTCH2NLA DHCR24 DPYSL2 TSPAN12
MACROD1 COL3A1 RXRA WDR13 JAG2 GRAMD4 TSPAN4 PBLD VCAM1 PDZRN3 VTCN1 PLEKHA5 NOTCH2 LPCAT1 NPY1R PPP1R3C HS2ST1 GLOD4 NOTCH1 ADCY2 KANK2 HIP1R PDZK1 BHLHE41 FHOD3
PLXNB2 CP CTBP2 SDC3 MFHAS1 RERE SIK1 FOXM1 USP22 NUSAP1 SNRNP70 FADS1 DKFZP586I1420 PLCB3 PFKM ACADVL HOXC10 STK26 DIPK1A GNA11 PHF1 NEFH CXCL12 GSDMB SCPEP1
SLC24A3 TM4SF4 HMGB2 TPSAB1 PLXNA1 SMC1A PLK1 NDUFV1 MMP1 AKR7A3 SMPDL3A PLA2G7 PDGFRA SKIC2 SLC3A1 ATG2A FARP1 MOK KAZN CDC25B LGR4 SLC29A1 RNF19B APLP2 EMP3
COL6A3 SLC20A1 CDK5RAP3 PRODH INSIG1 TMEM158 AKR1C3 GGA1 GAPDH LTBP2 AEBP1 WDR6 DMXL2 PDGFD DPYSL3 HAUS3 XIC NAV2 EXT1 TES MYH11 INTS1 TNK2 RAPSN PDLIM3
CASP10 DGS2 AMDHD2 GAREM1 TRIM37 RANGAP1 ACO2 EPHA4 PLAAT4 RAB11FIP2 IRX5 FBP1 KIAA0930 STEAP3 GRB14 DDX11 CBS PIK3C2B SLC4A4 PLXND1 TXLNA WT1 COL1A1 GSTA1 SERPINF1
THY1 MAP7 SLC37A4 NAXD TIMM17B JCHAIN CHD1L LYN AGRN LUM MCUB SYNM KCTD3 KCND3 FGG HEPH CPS1 SMYD3 HMGB3 TTC38 ZBTB20 C2CD5 TDO2 SCARB1 SH3BGRL
IMPA2 PI4KA KCNJ16 SASH1 EPHB6 ZMYM4 CHST2 RAP1GAP2 SLC23A2 NANOG NEAT1 MARCKSL1 MCM7 GPAA1 CRYM PNMA8A LIG1 ANXA4 ETV5 LONP2 ALDOB TIMM22 SUGP2 SETBP1 CTNND2
HMGN5 GTSE1 BSCL2 SLC25A1 DTX4 FASN NACC2 ST3GAL5 STAG2 DNMT1 DGKZ ISYNA1 NOP53 NXF3 EIF3B CBX3 SIDT2 DPYD IGFBP1 DEPTOR CHKB EML3 PDZK1IP1 ATP1A1 FBLN2
ADCY9 FAM168B MAF DDAH1 PFKFB3 FTH1 SPON2 SRPX DCAF15 ENPP1 PHIP ABCA2 FCGBP C2CD2 IGSF3 PRC1 GLDC VEGFA DVL1 PHGDH SNAI2 LSS TRAF5 RTN3
